Organism: Homo sapiens
Source: Enrichr library LINCS L1000 Chem Pert
Set type: genes differentially expressed after treatment with a drug or compound
Resource: https://clue.io/

Up-regulated or higher (136):
- NPC1 (NPC intracellular cholesterol transporter 1)
- CEP72 (centrosomal protein 72)
- ATP2C1 (ATPase secretory pathway Ca2+ transporting 1)
- LOX (lysyl oxidase)
- ILK (integrin linked kinase)
- SLC14A2 (solute carrier family 14 member 2)
- KCNA2 (potassium voltage-gated channel subfamily A member 2)
- ERG (ETS transcription factor ERG)
- NPHS1 (NPHS1 adhesion molecule, nephrin)
- ATP6V0E1 (ATPase H+ transporting V0 subunit e1)
- DKK3 (dickkopf Wnt signaling pathway inhibitor 3)
- SSBP2 (single stranded DNA binding protein 2)
- CCKAR (cholecystokinin A receptor)
- PRKAG2 (protein kinase AMP-activated non-catalytic subunit gamma 2)
- MIR9-1HG (MIR9-1 host gene)
- ATAD2 (ATPase family AAA domain containing 2)
- CLDN7 (claudin 7)
- ADH5 (alcohol dehydrogenase 5 (class III), chi polypeptide)
- ZNHIT2 (zinc finger HIT-type containing 2)
- C1orf35 (chromosome 1 open reading frame 35)
- ATP11A (ATPase phospholipid transporting 11A)
- PHKB (phosphorylase kinase regulatory subunit beta)
- ATP6V0A1 (ATPase H+ transporting V0 subunit a1)
- CCL25 (C-C motif chemokine ligand 25)
- GULP1 (GULP PTB domain containing engulfment adaptor 1)
- HRC (histidine rich calcium binding protein)
- APEH (acylaminoacyl-peptide hydrolase)
- APBA1 (amyloid beta precursor protein binding family A member 1)
- PNLIPRP2 (pancreatic lipase related protein 2 (gene/pseudogene))
- ZNHIT3 (zinc finger HIT-type containing 3)
- HDAC6 (histone deacetylase 6)
- POU5F1P4 (POU class 5 homeobox 1 pseudogene 4)
- NPHS2 (NPHS2 stomatin family member, podocin)
- ADCYAP1 (adenylate cyclase activating polypeptide 1)
- PIN1P1 (peptidylprolyl cis/trans isomerase, NIMA-interacting 1 pseudogene 1)
- ARID1A (AT-rich interaction domain 1A)
- UBQLN2 (ubiquilin 2)
- ATXN10 (ataxin 10)
- CLN8 (CLN8 transmembrane ER and ERGIC protein)
- FGF8 (fibroblast growth factor 8)
- C2CD5 (C2 calcium dependent domain containing 5)
- FPGS (folylpolyglutamate synthase)
- ARHGEF3 (Rho guanine nucleotide exchange factor 3)
- ZNF787 (zinc finger protein 787)
- NPRL3 (NPR3 like, GATOR1 complex subunit)
- SHTN1 (shootin 1)
- PTK2B (protein tyrosine kinase 2 beta)
- NR2F6 (nuclear receptor subfamily 2 group F member 6)
- CRBN (cereblon)
- HEMK1 (HemK methyltransferase 1, mitochondrial release factors N(5)-glutamine)
- KIF5C (kinesin family member 5C)
- EPOR (erythropoietin receptor)
- ZNF586 (zinc finger protein 586)
- NOL7 (nucleolar protein 7)
- ACTG1 (actin gamma 1)
- ASAP3 (ArfGAP with SH3 domain, ankyrin repeat and PH domain 3)
- DERA (deoxyribose-phosphate aldolase)
- AAGAB (alpha and gamma adaptin binding protein)
- DICER1 (dicer 1, ribonuclease III)
- AGO2 (argonaute RISC catalytic component 2)
- CA14 (carbonic anhydrase 14)
- CBLL1 (Cbl proto-oncogene like 1)
- CA4 (carbonic anhydrase 4)
- SH3BP5 (SH3 domain binding protein 5)
- IFT81 (intraflagellar transport 81)
- ARHGAP28 (Rho GTPase activating protein 28)
- ABCA6 (ATP binding cassette subfamily A member 6)
- HLF (HLF transcription factor, PAR bZIP family member)
- ATOSB (atos homolog B)
- TESK1 (testis associated actin remodelling kinase 1)
- JPT2 (Jupiter microtubule associated homolog 2)
- GPR22 (G protein-coupled receptor 22)
- HTR5A (5-hydroxytryptamine receptor 5A)
- DPM2 (dolichyl-phosphate mannosyltransferase subunit 2, regulatory)
- NPM1 (nucleophosmin 1)
- ZNF783 (zinc finger protein 783)
- PAF1 (PAF1 component of Paf1/RNA polymerase II complex)
- DMWD (DM1 locus, WD repeat containing)
- CFH (complement factor H)
- AFF1 (ALF transcription elongation factor 1)
- CEP85 (centrosomal protein 85)
- PPP4C (protein phosphatase 4 catalytic subunit)
- GAA (alpha glucosidase)
- EDEM2 (ER degradation enhancing alpha-mannosidase like protein 2)
- GPATCH1 (G-patch domain containing 1)
- BMP10 (bone morphogenetic protein 10)
- ATP2B1 (ATPase plasma membrane Ca2+ transporting 1)
- HDGFL3 (HDGF like 3)
- TRIM13 (tripartite motif containing 13)
- APOE (apolipoprotein E)
- ELMO3 (engulfment and cell motility 3)
- LMO4 (LIM domain only 4)
- SNCA (synuclein alpha)
- KCNA10 (potassium voltage-gated channel subfamily A member 10)
- DLEC1 (DLEC1 cilia and flagella associated protein)
- LEPR (leptin receptor)
- CLCNKB (chloride voltage-gated channel Kb)
- ACAA2 (acetyl-CoA acyltransferase 2)
- ME2 (malic enzyme 2)
- HNF4G (hepatocyte nuclear factor 4 gamma)
- TCERG1 (transcription elongation regulator 1)
- AURKA (aurora kinase A)
- FAM149B1 (family with sequence similarity 149 member B1)
- ASRGL1 (asparaginase and isoaspartyl peptidase 1)
- NOS3 (nitric oxide synthase 3)
- ZNF79 (zinc finger protein 79)
- ABCA4 (ATP binding cassette subfamily A member 4)
- SLC1A4 (solute carrier family 1 member 4)
- CASP1 (caspase 1)
- HERC6 (HECT and RLD domain containing E3 ubiquitin protein ligase family member 6)
- GLP2R (glucagon like peptide 2 receptor)
- ATP5F1D (ATP synthase F1 subunit delta)
- ABCA5 (ATP binding cassette subfamily A member 5)
- RAP1GAP (RAP1 GTPase activating protein)
- LOXL3 (lysyl oxidase like 3)
- ZZEF1 (zinc finger ZZ-type and EF-hand domain containing 1)
- NPM3 (nucleophosmin/nucleoplasmin 3)
- ARMC1 (armadillo repeat containing 1)
- ALG12 (ALG12 alpha-1,6-mannosyltransferase)
- KNL1 (kinetochore scaffold 1)
- EMC7 (ER membrane protein complex subunit 7)
- ATXN2L (ataxin 2 like)
- NEU2 (neuraminidase 2)
- UBE2C (ubiquitin conjugating enzyme E2 C)
- HTRA2 (HtrA serine peptidase 2)
- CLEC4M (C-type lectin domain family 4 member M)
- ZNHIT6 (zinc finger HIT-type containing 6)
- AQP1 (aquaporin 1 (Colton blood group))
- ASAP2 (ArfGAP with SH3 domain, ankyrin repeat and PH domain 2)
- GINS4 (GINS complex subunit 4)
- ARIH1 (ariadne RBR E3 ubiquitin protein ligase 1)
- DDX31 (DEAD-box helicase 31)
- HSD17B11 (hydroxysteroid 17-beta dehydrogenase 11)
- RASGRP2 (RAS guanyl releasing protein 2)
- CDC40 (cell division cycle 40)
- FERRY3 (FERRY endosomal RAB5 effector complex subunit 3)

Down-regulated or lower (74):
AASS, ABCG1, ACTB, ACTR5, ADAM17, ADAMTS2, AKTIP, ALOX5, APPBP2, ARIH2, ATP6V1D, B3GALT1, BCKDHB, BMP7, BRD4, BTN3A1, C2CD2, CA12, CACNA1S, CASKIN2, CDC16, CDC6, CDK16, CDKN1C, CEP135,
CEP97, CES3, CHL1, CLEC7A, CNIH1, COG7, COPB2, CSGALNACT2, CST5, DAXX, DEGS1, DNAH3, DUSP3, EED, EGFR, EIF5A, ELF5, EXOC6B, FRMD8, GFI1B, GFPT1, GNB3, GNPDA1, GRM1, GUCY1A2,
HROB, IGF2R, KCND3, LHCGR, LIMK2, LOC100170939, LSR, METTL4, NOC2L, NR2E1, NRAS, OXCT1, PIERCE1, PLPP3, POP4, RAB27A, RPAP1, SCP2, SNHG20, STAT5B, TENT4A, TMEM109, TSPAN6, UBR7

Set: CPC006 NCIH2073 6H-BRD-K25737009-40.0
